Organism: Homo sapiens
Source: Enrichr library LINCS L1000 Chem Pert Consensus Sigs
Set type: genes differentially expressed after treatment with a drug or compound
Resource: https://maayanlab.cloud/sigcom-lincs/#/Download

Up-regulated or higher (244):
ACAT2 ACTG2 ADAM10 ADH1B ADH5 AFP AGT AGTR1 AHNAK2 AKAP1 AKR1C2 ALDH1A2 ALDOC ALOX5AP AMDHD2 ANXA5 AOC3 APOA1 APOD ARMCX1 ATP2B4 ATP5PD BCL2A1 BEX1 BMPR1A
C7 CANT1 CAPN3 CARHSP1 CASQ2 CCNG1 CD200 CD99 CDC42EP3 CDCA4 CEACAM5 CEP57 CES1 CHGB CNN1 COG7 COL15A1 CPE CRYBG1 CST1 CSTB CTSH CX3CR1 CXADR CYP3A5
CYP51A1 DACH1 DES DGAT1 DHCR24 DHCR7 DHRS2 DKK1 DLK1 DNAJC15 DPP4 DPYSL2 DUSP4 DUSP5 EBP ECM1 ELOVL5 ELOVL6 ENO2 ERG28 ESR1 F3 F5 FABP3 FADS1
FADS2 FASN FCGBP FDFT1 FDPS FGFBP1 FHL1 FLNA G0S2 GABRE GATA6 GCNT3 GDF15 GEM GLUL GM2A GNAS GNPDA1 GPC3 GPNMB GPX2 GPX4 GREB1 HERC6 HMGCR
HMGCS1 HOOK2 HOPX HPGD HSD17B7 HSPA6 HSPB7 HSPB8 HTR2B IDH1 IDI1 IFI16 IFI27 IFI44 IFI44L IFI6 IFIT1 IGFBP6 IL1RAP IL1RN IL33 INSIG1 IRS1 ISG15 ISL1
ITGB4 ITPKB KCNN2 KLK11 KPNA2 KRT13 LCP1 LDB3 LDLR LGALS3BP LGR4 LMOD1 LPCAT1 LSS MAP4K4 MATN2 MEIS1 MEIS2 METTL9 MLPH MMD MREG MRPS16 MRPS30 MSMB
MSMO1 MTUS1 MX1 MXRA7 MYBPC1 MYH11 MYH2 NEU1 NPIPA1 NPIPB3 NPY NSDHL NUP85 OAS1 OAS3 OLFM4 PAIP1 PALMD PCOLCE2 PCP4 PDLIM3 PDZRN3 PHLDA1 PITPNC1 PKM
PLA2G2A PLCXD1 PLEKHA5 PLN PLPP3 PLSCR1 PMEL PNMA1 POLR1D PPL PROS1 PRUNE2 PSCA PTGIS QPRT RAB32 RAMP1 RBP4 RBPMS RDH11 REL RGS10 RIPK4 RMND1 RNF128
RPS4Y1 S100A14 S100P SC5D SCD SCG2 SERPINA1 SERPINB2 SFRP1 SFXN3 SLCO3A1 SNX7 SORBS1 SORT1 SPINK1 SPP1 SPRED2 SPRY2 SQLE SQSTM1 SRC SREBF2 SRPX STX3 STXBP2
SVIL TACSTD2 TBX3 TCN1 TFF1 TGFBR3 TIMP3 TM7SF2 TMEM135 TPP1 UPP1 USP18 VAT1 VEGFA VEZF1 ZDHHC11 ZDHHC6 ZNF652 ZNF706

Down-regulated or lower (244):
CFH, TOR1A, HBB, TLR4, GLT8D2, CLCA4, NAV3, TMEM176B, SELENOP, FOSB, GNA11, CRABP1, ANK3, SERPING1, SLC4A1, NT5DC2, EREG, PIM2, CTSS, DLX2, SIDT2, JCHAIN, PUS7, CYTIP, CCN2,
EIF4G1, AHCYL2, CEACAM7, CTSZ, MS4A12, PSMD5, FKBP11, EFHD1, DSE, HSD11B2, HERC2, CA12, ZEB1, ANXA1, SF1, FAM171A1, LBP, CRELD2, NLRP2, SMC5, UCHL1, SRPRB, EDF1, DNAJC6, STAP1,
XK, TPD52, KRT7, NMT2, LANCL1, SMARCA2, COL5A1, KAZN, ALCAM, ORC5, GALC, EGF, KCNJ2, AGK, CD151, MT1H, DNTTIP2, HSPA8, FOSL1, EAF2, SLC17A9, EIF5B, HBD, KRT18, TUT7,
TTC27, GZMA, AQP8, VRK2, SCGB2A2, AHNAK, CD177, CP, NAAA, RIOX2, COL5A2, NID2, PWWP3A, NVL, NNMT, MT1E, ING2, AXL, SRGN, CFHR2, P3H2, USP47, MPO, SEC14L1, PMP22,
TGM2, CD59, MT1X, MXRA5, TUBB3, ACSM3, JADE1, LEPR, ANP32A, STEAP3, BPGM, ADAMDEC1, MZB1, ARMCX2, TFR2, MT1M, SIK1, ECPAS, ADA2, POU2AF1, TCF4, TMT1A, BLNK, SLFN12, PVALB,
BSCL2, CDK6, DNASE1L3, MT2A, TNFRSF17, PLSCR3, APOBEC3B, MT1G, VOPP1, ODC1, SLC4A4, DYNLT1, ADD2, IL2RB, TXNDC9, SMYD2, THY1, KLF4, RERE, FTH1, EIF5A, SPCS3, SLAMF7, CTNND1, SELENOW,
ADAM19, SOSTDC1, AIM2, TCP1, CA4, CLU, LY75, TMEM176A, RGS3, GAL, NAA15, ACP2, LRRC17, CSF2RB, COBL, CD38, ABCG1, VAMP8, BGN, MCUR1, SCARB2, FCER1A, SLC25A14, PADI2, AHSP,
LOXL2, PDE4D, RBP1, COL11A1, COL3A1, UBE2J1, RAPGEF2, WDR41, FBN1, ALDH18A1, PSTPIP2, CXCR4, SMAD1, SELENBP1, SLC26A2, GIMAP5, CYBRD1, MDFIC, BID, CHN1, AKAP9, PRKACB, COL1A2, RSU1, GADD45B,
KCTD14, RCAN1, TMEM45A, TSPAN13, ACTR3B, MBTPS1, ELANE, CRP, LXN, GC, ZSCAN18, RRP12, PGAP3, TOR3A, HERPUD1, CYP27B1, P2RY14, PTCH1, NBPF10, KLHL9, HOXC10, PLBD1, PPIG, SLC26A3, TMEM9B,
CDC20, MT1F, ALDH1A1, CXCL9, ELP1, SRBD1, PER2, STK32B, APBA2, CHMP4A, CA2, SRM, CSGALNACT1, IDO1, ABCC4, GALNT7, DST, DNAJA3, PRR5

Set: AY-9944
